Gene list: CPC013 VCAP 24H-wortmannin-10.0
Species: Homo sapiens
Database: Enrichr library LINCS L1000 Chem Pert
Set type: genes differentially expressed after treatment with a drug or compound
Resource: https://clue.io/

Up-regulated or higher (50):
PKIG, PLCB3, ALG12, CCDC144A, GYS1, HNRNPL, CDKN2A, ANKMY1, CRYZ, BAIAP2, EIF4E2, AURKA, GREM2, ACTL8, SCP2, ADAMTS2, AKT1, ULK2, STK10, AZI2, TCEA2, CDKN2D, DUSP1, INPP4B, DUSP7,
FCER1G, LRPAP1, ATXN10, ETHE1, CASP6, CHRNA4, GPATCH8, GPAA1, ALDH6A1, CXCR1, ARID5B, DNAH3, INTS3, PLS1, ALDH3B1, CD164, CDK1, CPSF7, PIGB, AGRN, ARHGEF7, CSNK1G1, TP53, ATAT1, CCNA2

Down-regulated or lower (58):
ADGRE3 ANK1 ANKRD12 ATP6V1A BCAR3 BNIP3 CALU CASP1 CAT CDK16 COCH COL16A1 COQ7 COX6A1 DLEC1 ENSA EZH2 FRMPD4 GABRG2 GM2A GUCY1A2 HTR2C ID3 ID4 IFNA14
IMPDH1 IRF5 ITIH4 MCF2L MCUR1 MYL9 NOX1 NOX4 NPAS2 NPEPL1 NR4A2 OXCT1 PAFAH1B3 PKLR PLSCR2 PPIA PPP6R1 PRAMEF11 PRX RAB3GAP2 RALBP1 REEP4 RPA1 RREB1 SERPINB13
SLC29A1 TAF6 TAX1BP1 TM4SF1 TRAM2 USP1 USP7 VEGFA
